Organism: Homo sapiens
Source: Harmonizome dataset LINCS L1000 CMAP Chemical Perturbation Consensus Signatures
Set type: small molecule perturbation
Association: gene-small molecule associations by differential expression of gene following small molecule perturbation
Measurement: gene expression by L1000 assay

Increased expression (1):
INSIG1

Gene set: SCH-79797
